OVOL3
Homo sapiens, Harmonizome dataset CM4AI KOLF21J CRISPRi Gene Perturbation Atlas

Set type: gene perturbation
Association: gene-gene perturbation associations by differential expression of gene A following perturbation of gene B
Measurement: gene expression by RNA-seq

Increased expression (207):
ISM2, HORMAD1, UMOD, WT1, PTH2, SLC15A5, SIGLEC9, TUBB1, SCNN1G, SLC35G5, NANOS3, RAET1G, P2RY4, SIX2, INHBB, CSRP3, CLEC12A, NR1H4, SLC5A1, TAS2R1, C19orf38, TRPV6, MRC1, NMUR1, GPAT2,
CFAP54, KRTAP5-9, KRTAP5-7, DDX53, BTBD16, MYO1G, ATOH1, GSG1, PCDH8, ZNF556, TDRD9, TMEM217, PAEP, CCDC38, IL2RA, ISLR2, LY6S-AS1, MGAT4D, RHCG, JADE3, FMOD, SLC1A7, LMNTD1, TMPRSS3, IQCF1,
PNLIPRP3, IRAG2, CIMAP1C, GREP1, RHEX, CCDC197, H2BW2, NFILZ, CBLIF, H2BC1, IFIT1B, PROC, DOK7, SH3TC2, GZMA, TLR6, OR2AT4, SLC22A25, EPCIP, KLHL33, OAS2, SLAMF1, OR2L2, GCSAM, UGT2B4,
F5, MROH5, HNF1A, DDTL, CASKIN1, CCR7, COX7A1, MAB21L1, CTXN3, CFAP61, TG, PCDHGA2, AMH, DES, ESAM, TPPP2, RORC, FCN1, SCNN1D, ZMYND10, VAV1, GPR61, PRTN3, KRTAP21-2, VAX2,
SLC6A13, CLRN1, OR9A4, TTC9B, THTPA, FBXO47, FAM135B, POF1B, EDN2, RGS13, CHRNA9, CHRNA6, TRIM50, PTPN20, GLYATL3, SLC38A8, SHOX, PPP1R27, OR2T33, MB, SRD5A2, GOLGA8M, CFP, IL1A, NIM1K,
SPNS3, BPIFC, GPRC5D, OR2J3, STOML3, ART1, TEX38, SERPINB2, AKR7A3, MMP3, PLCD4, PATE2, MGP, ABCD2, SLC7A4, CIB4, CARD9, VTCN1, SLC30A8, TENT5C, AGBL4, AOX1, TNFSF13B, PKNOX1, C17orf114,
GPC3, SANBR, CCDC88C, MTMR12, PRDM2, MAP2K1, LOXL4, MMGT1, SHC2, TRHR, ASPG, EXTL1, LRRIQ4, GSTT2, TSSK6, CHRNB4, ITGAL, RAB36, TEKT2, DNA2, TXNDC11, NBPF8, SNX22, CCDC61, FMNL2,
SAMD3, NR2C1, GALNT3, SRPK2, INO80, MECP2, SPTB, HS3ST4, MYD88, RARS2, NOP16, RNF130, ISM1, S100A11, GEMIN6, HNRNPH1, SEMA5A, TES, LUZP1, ZNF518B, RFX7, RIBC1, MRPL11, C19orf81, CCDC138,
ATXN10, DOK4, SORD, ETS2, GAP43, AGA, WIPF1

Decreased expression (95):
- TRIM73 (tripartite motif containing 73)
- MIEF2 (mitochondrial elongation factor 2)
- ULBP3 (UL16 binding protein 3)
- EFHB (EF-hand domain family member B)
- GPAM (glycerol-3-phosphate acyltransferase, mitochondrial)
- ABCA2 (ATP binding cassette subfamily A member 2)
- CHGB (chromogranin B)
- FUT3 (fucosyltransferase 3 (Lewis blood group))
- FABP12 (fatty acid binding protein 12)
- RNF17 (ring finger protein 17)
- SIX1 (SIX homeobox 1)
- PKP1 (plakophilin 1)
- DUSP10 (dual specificity phosphatase 10)
- PITX2 (paired like homeodomain 2)
- ACADL (acyl-CoA dehydrogenase long chain)
- ST8SIA4 (ST8 alpha-N-acetyl-neuraminide alpha-2,8-sialyltransferase 4)
- GRXCR2 (glutaredoxin and cysteine rich domain containing 2)
- LOXHD1 (lipoxygenase homology PLAT domains 1)
- TNS4 (tensin 4)
- GRIN2C (glutamate ionotropic receptor NMDA type subunit 2C)
- IGFBP7 (insulin like growth factor binding protein 7)
- PDILT (protein disulfide isomerase like, testis expressed)
- KASH5 (KASH domain containing 5)
- PLA2G2A (phospholipase A2 group IIA)
- MYEOV (myeloma overexpressed)
- C1orf105 (chromosome 1 open reading frame 105)
- CACNG2 (calcium voltage-gated channel auxiliary subunit gamma 2)
- INCA1 (inhibitor of CDK, cyclin A1 interacting protein 1)
- OVOL3 (ovo like zinc finger 3)
- IL5 (interleukin 5)
- SLC11A1 (solute carrier family 11 member 1)
- ACKR2 (atypical chemokine receptor 2)
- DCAF12L2 (DDB1 and CUL4 associated factor 12 like 2)
- CITED2 (Cbp/p300 interacting transactivator with ED-rich tail 2)
- UPK1B (uroplakin 1B)
- C11orf16 (chromosome 11 open reading frame 16)
- RAD1 (RAD1 checkpoint DNA exonuclease)
- ALDH4A1 (aldehyde dehydrogenase 4 family member A1)
- SLC2A12 (solute carrier family 2 member 12)
- PIN4 (peptidylprolyl cis/trans isomerase, NIMA-interacting 4)
- OR6A2 (olfactory receptor family 6 subfamily A member 2)
- SERTAD3 (SERTA domain containing 3)
- GLIS3 (GLIS family zinc finger 3)
- OSBPL7 (oxysterol binding protein like 7)
- ADGRF3 (adhesion G protein-coupled receptor F3)
- GSG1L (GSG1 like)
- ASPM (assembly factor for spindle microtubules)
- MYO18A (myosin XVIIIA)
- CRLS1 (cardiolipin synthase 1)
- CACNA1B (calcium voltage-gated channel subunit alpha1 B)
- GALK2 (galactokinase 2)
- TGIF2 (TGFB induced factor homeobox 2)
- HTR7 (5-hydroxytryptamine receptor 7)
- PXN (paxillin)
- HIPK2 (homeodomain interacting protein kinase 2)
- MYBPC2 (myosin binding protein C2)
- RRP12 (ribosomal RNA processing 12 homolog)
- ARL4A (ARF like GTPase 4A)
- CCDC186 (coiled-coil domain containing 186)
- BTK (Bruton tyrosine kinase)
- DNAAF19 (dynein axonemal assembly factor 19)
- H3C14 (H3 clustered histone 14)
- OR1F1 (olfactory receptor family 1 subfamily F member 1)
- EFCAB10 (EF-hand calcium binding domain 10)
- NSMCE4A (NSE4A component of SMC5/6 complex)
- ZER1 (zyg-11 related cell cycle regulator)
- ADAMTS3 (ADAM metallopeptidase with thrombospondin type 1 motif 3)
- LYPLA2 (lysophospholipase 2)
- SCML2 (Scm polycomb group protein like 2)
- IL7 (interleukin 7)
- PRRC1 (proline rich coiled-coil 1)
- ADI1 (acireductone dioxygenase 1)
- POP1 (POP1 ribonuclease P/MRP subunit)
- ADAMTS10 (ADAM metallopeptidase with thrombospondin type 1 motif 10)
- NUDT1 (nudix hydrolase 1)
- PIKFYVE (phosphoinositide kinase, FYVE-type zinc finger containing)
- CRYGB (crystallin gamma B)
- LMTK3 (lemur tail kinase 3)
- FGF18 (fibroblast growth factor 18)
- CRIP1 (cysteine rich protein 1)
- MSI1 (musashi RNA binding protein 1)
- VEGFD (vascular endothelial growth factor D)
- GRHL3 (grainyhead like transcription factor 3)
- CILP2 (cartilage intermediate layer protein 2)
- OR4D1 (olfactory receptor family 4 subfamily D member 1)
- TRNP1 (TMF1 regulated nuclear protein 1)
- ATP6V0A2 (ATPase H+ transporting V0 subunit a2)
- ASGR1 (asialoglycoprotein receptor 1)
- CBS (cystathionine beta-synthase)
- MXD3 (MAX dimerization protein 3)
- CIMAP3 (ciliary microtubule associated protein 3)
- TSSK3 (testis specific serine kinase 3)
- FIBCD1 (fibrinogen C domain containing 1)
- TNNC2 (troponin C2, fast skeletal type)
- AEBP2 (AE binding protein 2)
